Organism: Homo sapiens
Source: Enrichr library LINCS L1000 Chem Pert
Set type: genes differentially expressed after treatment with a drug or compound
Resource: https://clue.io/

Up-regulated or higher (38):
ACAN, ADH5, AJAP1, AKAP8L, AKAP9, AMT, AMZ2, ANXA2P1, APOC4, ATP5MJ, B3GALT1, BSPRY, CDHR1, CEP135, DCAF11, DICER1, DNAJC9, EPOR, ERC2-IT1, ERLIN1, FN1, GAPDH, GAR1, HSP90B1, HSPH1,
IGHM, MELK, MYO1F, NREP, PHGDH, POLG2, PTK2B, RITA1, SLC27A3, SYNGR3, UBE2C, YTHDF2, ZNF586

Down-regulated or lower (38):
- IFT81 (intraflagellar transport 81)
- CPNE3 (copine 3)
- NRSN2 (neurensin 2)
- LINC01565 (long independently transcribed non-coding RNA 1565)
- RECK (reversion inducing cysteine rich protein with kazal motifs)
- IDH2 (isocitrate dehydrogenase (NADP(+)) 2)
- CLEC1B (C-type lectin domain family 1 member B)
- OXCT1 (3-oxoacid CoA-transferase 1)
- HNRNPH3 (heterogeneous nuclear ribonucleoprotein H3)
- P4HA2 (prolyl 4-hydroxylase subunit alpha 2)
- EIF4G1 (eukaryotic translation initiation factor 4 gamma 1)
- KIAA0509
- STAT5B (signal transducer and activator of transcription 5B)
- LDAH (lipid droplet associated hydrolase)
- ALDOA (aldolase, fructose-bisphosphate A)
- ATP2B1 (ATPase plasma membrane Ca2+ transporting 1)
- CD47 (CD47 molecule)
- AURKA (aurora kinase A)
- MFSD1 (major facilitator superfamily domain containing 1)
- IL6ST (interleukin 6 cytokine family signal transducer)
- BHLHE40 (basic helix-loop-helix family member e40)
- ALDH9A1 (aldehyde dehydrogenase 9 family member A1)
- ZSCAN12 (zinc finger and SCAN domain containing 12)
- CALM1 (calmodulin 1)
- EGFR (epidermal growth factor receptor)
- ZYX (zyxin)
- EI24 (EI24 autophagy associated transmembrane protein)
- ZNF839 (zinc finger protein 839)
- CHIC2 (cysteine rich hydrophobic domain 2)
- PIK3R4 (phosphoinositide-3-kinase regulatory subunit 4)
- NUS1P3 (NUS1 pseudogene 3)
- MAPKAPK2 (MAPK activated protein kinase 2)
- CTTN (cortactin)
- ZSCAN16 (zinc finger and SCAN domain containing 16)
- FAM162A (family with sequence similarity 162 member A)
- BZW1 (basic leucine zipper and W2 domains 1)
- ALG12 (ALG12 alpha-1,6-mannosyltransferase)
- SPAG7 (sperm associated antigen 7)

Gene set: CPC004 PC3 6H-ch 55-10.0
